# STKLD1

Organism: Homo sapiens
Source: Enrichr library LINCS L1000 CRISPR KO Consensus Sigs
Set type: genes differentially expressed after knockdown, knockout, mutation or overexpression of the named gene
Resource: https://maayanlab.cloud/sigcom-lincs/#/Download

Up-regulated or higher (245):
ACAT2, ADAMTS1, ADH1B, ADIPOQ, AHI1, AKR7A2, AKR7A3, ALCAM, ANO10, ANP32E, ARL6IP1, ARMCX1, ARMCX2, ARMCX6, ASF1B, ASH2L, ASRGL1, ATP10A, ATP8A1, ATRAID, BANK1, BBX, BCL11A, BIRC5, BSPRY,
BST2, BUB3, C3, C7, CALR, CBFB, CBR3, CBR4, CCNB2, CCNE2, CCNF, CD2, CD300A, CD36, CD48, CD52, CD69, CDC20, CDCA4, CDH2, CDH6, CDKN1B, CEBPA, CENPF, CHRDL1,
CLU, CNIH3, COQ2, CPVL, CRBN, CRIP2, CTSO, CXCL12, CXCL14, CXCL6, DACH1, DCXR, DHFR, DHTKD1, DLGAP5, DOK5, DPY19L4, EIF4EBP1, ELF5, ELK3, ELOVL6, ENPP1, ERLIN2, ESR1, EXOSC9,
FABP4, FAM171A1, FAM216A, FBLN5, FBP1, FBXO11, FHL1, FKTN, FMO2, FSTL1, FXYD6, FZD6, GAS1, GCA, GEMIN2, GGCT, GLIPR1, GNAS, GPR183, GPX1, GPX7, GSAP, HADH, HELLS, HERC5,
HPF1, HSD17B12, HSDL2, IARS2, ICAM2, IGFLR1, IMPDH2, INPP5F, INSIG1, IRX5, ITGB3, ITM2A, KCNE4, KDM5D, KHDRBS3, KIF15, KIF20A, KRCC1, LAMP5, LANCL1, LAPTM5, LEPR, LGALS1, LIPT1, LMO2,
LPL, LRIG1, LSM4, LSM5, LXN, LY75, LY86, MAGT1, MAMLD1, MCAM, MCUB, MDFIC, MLH1, MPHOSPH9, MSLN, MSMO1, MSN, MSRB2, MT1E, MT1H, NANOG, NAT1, NES, NFIB, NME7,
NNMT, NPY, NR2F2, NTS, NUCKS1, OSBPL8, OXCT1, P4HTM, PBX1, PCLAF, PCM1, PCYOX1L, PDIA3, PDLIM3, PIK3R1, PIP4K2A, PLAC8, PLAT, PLEK, PLK1, POLE2, PPBP, PPP1R2, PRDX2, PRIM1,
PRKACB, PRKAR2B, PRKCQ, PRKD3, PROM1, PRR5L, PTDSS1, PTK2, PTX3, PUF60, QKI, RAD54B, RARRES1, RBM34, RBP1, RCN1, REEP1, RET, RGS1, RMI1, RNASEH2A, RNF130, RPA3, RPS4Y1, RPS6KA1,
RUVBL1, SACS, SCG5, SCYL3, SELL, SERPINB9, SFRP1, SHLD2, SKP1, SLC44A4, SORL1, SPCS3, SRGN, SRPRA, SRPX, SSR3, STK17A, SUB1, SUCLG2, SYNE2, TBC1D4, TEK, THYN1, TMED2, TMEM38B,
TMEM47, TMOD1, TMSB15A, TMT1A, TMX1, TNC, TNS1, TRMT2B, TRMT5, TSPYL4, TSPYL5, TUBA1A, TUBB6, UBR7, VWA5A, XYLT1, ZBTB18, ZBTB20, ZDHHC6, ZNF274

Down-regulated or lower (245):
CTSA, EFNA1, FGB, CTNND1, ARL14, ATP6V1C1, CASP10, YWHAH, SLC16A1, C1QA, IER5, SERPINB3, ABCC3, SLC38A1, SEMA3C, CAV1, YBX3, SHB, GLUL, HIC2, TNS3, MAGEA6, PLEKHM1, KRT17, NCOR2,
ATF4, PERP, TGFA, KRT5, LYPD3, CEACAM6, LEF1, TPSAB1, JUP, CALML3, CX3CR1, SFN, FTH1, SYNGR3, KLK11, COL3A1, TMEM176B, PDLIM1, AOC1, EMP1, HK2, CA12, DNAJA1, RGCC, TRIB3,
CDH17, ITGA6, CHAC1, BCL3, GADD45A, COL7A1, MMP2, PKP1, ACO2, FOXD1, TPSB2, HSPB1, ARNT2, S100A9, CRCT1, AKR1C3, AP3D1, CDK5RAP3, EYA1, HSPA2, ANXA1, AMDHD2, ABCC1, CLCA2, SHC1,
CSTB, PLBD1, IGF2R, TNNT1, TWIST1, AKR1B10, SPRR1A, FHL2, EPS8L2, GSE1, SULT1C2, PLA2G4A, MME, ULK1, OSR2, CSTA, CD14, RIMS3, TUBB2A, GPR87, CDA, CAV2, MSMB, DDX3X, SPR,
MYRF, DKK1, ALDH1A1, CBX1, COL17A1, GPX2, S100A7, HSPA1A, DLX5, IL1R2, GPRC5A, UFC1, TCP1, CFD, AKR1C1, S100P, PSMF1, KRT6A, SLC2A5, ABHD3, ROBO1, SLC6A8, MYC, SCPEP1, HSD17B2,
RIPK4, STK39, MAGEA3, SPATA20, LGALS4, BAZ2A, SCD5, KRT14, FZD5, RAB9A, EZR, S100A8, AEBP1, MARK4, HSPA6, INHBB, MUC5B, SYT1, HMOX1, TRIM29, PLXNB2, KRT15, ARPP19, VSNL1, ZNF395,
IPO13, SPRR3, SERPINB2, INA, PPL, SLC2A6, JAG1, COL15A1, MYO1B, DSP, HSPH1, MAFB, HSPA4, RELB, CLEC2B, TCIRG1, COCH, MARCKS, PLXNA1, CD55, TENT4A, F2RL1, KDM6A, KRT6B, ETHE1,
FGG, NDRG1, STC2, SSX1, CHST15, PICALM, ANGPTL4, CCN3, TESK1, PRAME, LAMB3, TYMP, KLF5, KRT13, OPHN1, KRT16, HEPH, KRT81, MINK1, PIK3CA, TPD52L1, TP63, SNAI2, MEST, FGA,
APOD, ENAH, GCNT3, GCLC, SERPINB5, SPRR2B, C1QB, ITGB4, PALM, FGFR3, NT5E, TPD52, SLC7A11, ISG15, S100A10, ANXA4, MKNK1, RALB, SLC2A1, PI3, PRSS23, SPRR1B, RHCG, GJA1, CHST2,
TSPAN8, MAGEA12, KLK10, CTSZ, COL5A2, AREG, BIK, GSTA1, AGR2, ADM, SPINK1, TMPRSS2, HIRA, CCNG2, STC1, AKR1C2, COXFA4L2, IGF2BP3, IGFBP6, GAPDH
